Organism: Homo sapiens
Source: Harmonizome dataset CM4AI KOLF21J CRISPRi Gene Perturbation Atlas
Set type: gene perturbation
Association: gene-gene perturbation associations by differential expression of gene A following perturbation of gene B
Measurement: gene expression by RNA-seq

Increased expression (43):
FNDC10, PDIK1L, METTL6, SYNJ2, IPO13, PPARGC1A, TINCR, OSBPL5, LRCH4, RDH5, ZNF226, CCDC192, ZFTRAF1, ECRG4, ARHGAP45, H1-1, SLC7A10, BTBD8, FKBP3, MEF2D, ABTB1, ZSCAN16, ZNF546, ZNF707, CKLF,
ADAM28, PCDHGA6, SH3GL1, NAALAD2, ZDHHC21, LMBRD2, KBTBD7, WDR90, ANGPTL1, RGPD1, ADAMTSL1, MYOM1, DRAM1, SAXO6, RGS6, GNAZ, PCDHB5, GOLPH3

Decreased expression (42):
SLC33A2 LGALSL PRPF40A KANTR COA6 NRBF2 DUSP14 TNNI3 SSC4D IDO1 MAPDA SLC12A2 ERLEC1 ZNF358 CDKL5 CNIH3 CEP85L WDCP PBX2 CHMP3 HESX1 CHRNA5 SLC38A7 RINT1 KIF7
TSPAN12 NUDT16 TMEM39A ZBTB46 CR1L DCAF15 LGALS3BP CCDC51 ARFGAP3 C1QBP C2orf69 PLCXD1 PTPN23 UTP14A RBM15B SCAP KIAA2013

Gene set: MED18
mediator complex subunit 18. MED18 is a component of the Mediator complex, which is a coactivator for DNA-binding factors that activate transcription via RNA polymerase II (Sato et al., 2003 [PubMed 12584197]).[supplied by OMIM, Oct 2008] (NCBI Entrez Gene Database, 54797)
